Gene list: LJP009 HCC515 24H-sirolimus-10
Species: Homo sapiens
Database: Enrichr library LINCS L1000 Chem Pert
Set type: genes differentially expressed after treatment with a drug or compound
Resource: https://clue.io/

Up-regulated or higher (30):
- CDKN1C (cyclin dependent kinase inhibitor 1C)
- IRS2 (insulin receptor substrate 2)
- HTATIP2 (HIV-1 Tat interactive protein 2)
- ATP8A1 (ATPase phospholipid transporting 8A1)
- EEF1A2 (eukaryotic translation elongation factor 1 alpha 2)
- PRAF2 (PRA1 domain family member 2)
- PLEK (pleckstrin)
- NPY (neuropeptide Y)
- IGF1R (insulin like growth factor 1 receptor)
- ADGRF5 (adhesion G protein-coupled receptor F5)
- CITED2 (Cbp/p300 interacting transactivator with ED-rich tail 2)
- IDS (iduronate 2-sulfatase)
- GPX3 (glutathione peroxidase 3)
- NUPR1 (nuclear protein 1, transcriptional regulator)
- SYT1 (synaptotagmin 1)
- CHAC1 (ChaC glutathione specific gamma-glutamylcyclotransferase 1)
- ROBO1 (roundabout guidance receptor 1)
- PDGFA (platelet derived growth factor subunit A)
- COQ8A (coenzyme Q8A)
- ABCA3 (ATP binding cassette subfamily A member 3)
- TBC1D16 (TBC1 domain family member 16)
- GNAS (GNAS complex locus)
- IL1R2 (interleukin 1 receptor type 2)
- PAPSS2 (3'-phosphoadenosine 5'-phosphosulfate synthase 2)
- PLA1A (phospholipase A1 member A)
- EXOSC4 (exosome component 4)
- CRISP3 (cysteine rich secretory protein 3)
- CDH11 (cadherin 11)
- POLD4 (DNA polymerase delta 4, accessory subunit)
- CCND1 (cyclin D1)

Down-regulated or lower (40):
CCL2, TMEM158, GPI, CXCL8, CYCS, PLBD1, ZIC1, EMX2, PNP, GALNT12, KLF4, GPRC5A, PDLIM1, ESR1, TFRC, PTX3, CCNB1, MELK, PLAUR, SPATS2L, TUBB2A, IGFBP3, EIF5, NRN1, MSMB,
ZFP36L2, SCAMP1, CTSB, DDIT4, KRT14, XIST, BACE2, HSPD1, TRIP13, TPD52, RUBCNL, RRS1, FBXL12, MUC16, IL32
